# spectinomycin-2987

Organism: Homo sapiens
Source: Harmonizome dataset CMAP Signatures of Differentially Expressed Genes for Small Molecules
Set type: small molecule perturbation
Association: gene-small molecule associations by differential expression of gene following small molecule perturbation
Measurement: gene expression by microarray

Increased expression (98):
DICER1, DPEP2, ST8SIA3, SULF1, ANKEF1, LOC284244, PKD2L2, MMP16, ACVR1B, GJA8, GHRHR, RPS6, IFNA6, CNOT4, SOCS3, NIPAL3, MNMIP1, DAB2, DUX4L8, TFR2, ASPH, UGT2B28, MYCN, LRP2, ELN,
CDH10, TMEM144, AMDHD2, CCK, BCL2L1, FGF17, NR2E3, APOA1, ZBTB7B, COX6A2, GNMT, NBR2, PTGDS, GRM4, LOXL3, SLC6A20, NCOR2, MAP2K7, KRT14, IQSEC1, SSH3, UGT2B17, ARTN, PLEK2, ONECUT2,
APOE, NHLH2, TACR1, TNFAIP1, DXO, KDSR, LAMP1, FLJ11292, CPN2, CACNA1G, FAM149A, DDX25, TMSB4Y, INS, PDX1, APOD, HAPLN1, MMP19, PCDHGA8, BCL2, CD300C, PMEPA1, DSTYK, PIGO, TNP2,
SMC1A, SLC9A3, AGER, PYCR3, NDUFA2, TRPM1, FARP1, MTSS1, HTR7P1, EPAS1, KRT23, CREB3L1, PRKG2, KCNG1, NOL10, SWAP70, MYH6, GPR132, FCMR, MTHFR, SLC39A9, SLCO2A1, LIMD2

Decreased expression (98):
- LIG4 (DNA ligase 4)
- PLA2G12A (phospholipase A2 group XIIA)
- DNAL4 (dynein axonemal light chain 4)
- C3orf18 (chromosome 3 open reading frame 18)
- PCSK7 (proprotein convertase subtilisin/kexin type 7)
- CTAGE9 (CTAGE family member 9)
- UTP20 (UTP20 small subunit processome component)
- MYBL1 (MYB proto-oncogene like 1)
- ZNF254 (zinc finger protein 254)
- GFOD1 (Gfo/Idh/MocA-like oxidoreductase domain containing 1)
- CBL (Cbl proto-oncogene)
- ISOC2 (isochorismatase domain containing 2)
- MGAT4A (alpha-1,3-mannosyl-glycoprotein 4-beta-N-acetylglucosaminyltransferase A)
- CWF19L1 (CWF19 like cell cycle control factor 1)
- DDX6 (DEAD-box helicase 6)
- RBFOX1 (RNA binding fox-1 homolog 1)
- VPREB1 (V-set pre-B cell surrogate light chain 1)
- MED15 (mediator complex subunit 15)
- FXN (frataxin)
- PLA2G7 (phospholipase A2 group VII)
- FBXL6 (F-box and leucine rich repeat protein 6)
- ABCC6 (ATP binding cassette subfamily C member 6)
- LTBP2 (latent transforming growth factor beta binding protein 2)
- SYNC (syncoilin, intermediate filament protein)
- ANXA2P3 (annexin A2 pseudogene 3)
- HNRNPA3P1 (heterogeneous nuclear ribonucleoprotein A3 pseudogene 1)
- TAF13 (TATA-box binding protein associated factor 13)
- ALDH2 (aldehyde dehydrogenase 2 family member)
- SCRN3 (secernin 3)
- CRYGC (crystallin gamma C)
- GPR35 (G protein-coupled receptor 35)
- ARHGAP10 (Rho GTPase activating protein 10)
- JPH3 (junctophilin 3)
- SH2D4A (SH2 domain containing 4A)
- GIT1 (GIT ArfGAP 1)
- BIRC3 (baculoviral IAP repeat containing 3)
- MTNAP1 (mitochondrial nucleoid associated protein 1)
- MUC2 (mucin 2, oligomeric mucus/gel-forming)
- USP5 (ubiquitin specific peptidase 5)
- CEP295 (centrosomal protein 295)
- C11orf71 (chromosome 11 open reading frame 71)
- ATG16L1 (autophagy related 16 like 1)
- PPT2 (palmitoyl-protein thioesterase 2)
- CDR2L (cerebellar degeneration related protein 2 like)
- ZFP30 (ZFP30 zinc finger protein)
- IFNA14 (interferon alpha 14)
- LINC00260 (long independently transcribed non-coding RNA 260)
- THBS4 (thrombospondin 4)
- KCTD20 (potassium channel tetramerization domain containing 20)
- ADORA3 (adenosine A3 receptor)
- SCRT1 (scratch family transcriptional repressor 1)
- ZNF85 (zinc finger protein 85)
- ALDOAP2 (ALDOA pseudogene 2)
- IFIT2 (interferon induced protein with tetratricopeptide repeats 2)
- RPL23AP32 (ribosomal protein L23a pseudogene 32)
- KCNK5 (potassium two pore domain channel subfamily K member 5)
- MRM1 (mitochondrial rRNA methyltransferase 1)
- PARP11 (poly(ADP-ribose) polymerase family member 11)
- SRD5A2 (steroid 5 alpha-reductase 2)
- MAPKBP1 (mitogen-activated protein kinase binding protein 1)
- COQ6 (coenzyme Q6, monooxygenase)
- G6PD (glucose-6-phosphate dehydrogenase)
- APBB1IP (amyloid beta precursor protein binding family B member 1 interacting protein)
- ZNF747 (zinc finger protein 747)
- TMEM209 (transmembrane protein 209)
- WDR76 (WD repeat domain 76)
- PRO2964
- ZNF155 (zinc finger protein 155)
- B4GALT2 (beta-1,4-galactosyltransferase 2)
- TCHH (trichohyalin)
- SLC10A3 (solute carrier family 10 member 3)
- TXLNG (taxilin gamma)
- MTHFD2L (methylenetetrahydrofolate dehydrogenase (NADP+ dependent) 2 like)
- CAMKMT (calmodulin-lysine N-methyltransferase)
- ETV4 (ETS variant transcription factor 4)
- ARG1 (arginase 1)
- RPUSD2 (RNA pseudouridine synthase domain containing 2)
- ZKSCAN8 (zinc finger with KRAB and SCAN domains 8)
- XPNPEP3 (X-prolyl aminopeptidase 3)
- ZNF480 (zinc finger protein 480)
- GPATCH2L (G-patch domain containing 2 like)
- MAGEH1 (MAGE family member H1)
- CCDC71 (coiled-coil domain containing 71)
- ACP3 (acid phosphatase 3)
- DZANK1 (double zinc ribbon and ankyrin repeat domains 1)
- SLC25A10 (solute carrier family 25 member 10)
- PGGT1B (protein geranylgeranyltransferase type I subunit beta)
- CLCN5 (Cl-/H+ antiporter 5)
- NCKAP1L (NCK associated protein 1 like)
- VNN1 (vanin 1)
- ANO2 (anoctamin 2)
- TRNAU1AP (tRNA selenocysteine 1 associated protein 1)
- IL12B (interleukin 12B)
- GNA13 (G protein subunit alpha 13)
- CD37 (CD37 molecule)
- MAP3K8 (mitogen-activated protein kinase kinase kinase 8)
- RAB3A (RAB3A, member RAS oncogene family)
- COPG2IT1 (COPG2 imprinted transcript 1)
